Organism: Homo sapiens
Source: Enrichr library RNAseq Automatic GEO Signatures Human
Set type: genes differentially expressed between conditions of a GEO RNA-seq study

Up-regulated or higher (250):
ABHD16A, ACSL5, ADAR, ADCY7, ADPRS, ALPK1, AMOTL2, APOBEC3F, APOL1, APOL2, APOL4, APOL6, APP, ARF6, B2M, BAK1, BATF2, BCL3, BCL6, BTN2A2, BTN3A1, BTN3A3, C1R, C1S, C3,
C4B, CALCOCO2, CARINH, CASP1, CASP4, CASP7, CASP8, CCDC68, CD74, CEBPB, CEBPD, CFB, CFH, CIMAP1B, CMKLR2, CMTR1, COQ8B, CSRP1, CT83, CTSS, CXCL2, CYLD, DDX60, DDX60L, DENND1A,
DENND4A, DHX58, DNPEP, DPYD, DRAM1, DTX3L, DUSP4, EPHA2, EPHA5, ERAP1, ERVK3-1, ETV6, FAM167B, FAS, FBXO7, FZD4, GABARAPL1, GBP1P1, GBP2, GBP3, GBP4, GBP5, GCLM, GSTK1, HELZ2,
HEXD, HLA-A, HLA-B, HLA-C, HLA-DMA, HLA-DMB, HLA-DOA, HLA-DPA1, HLA-DPB1, HLA-E, ICAM1, IDO1, IFI16, IFI27, IFI30, IFI35, IFI6, IFIH1, IFIT2, IFIT3, IFIT5, IFITM1, IFITM3, IFNAR2, IFNGR1,
IFT38, IGFLR1, IL15, IL15RA, IL18BP, IL4R, IL6ST, IRF1, IRF2, IRF3, IRF9, ISG15, ISG20, ITPKC, ITPRIPL2, JAK2, KDSR, KIAA0040, KLF4, KLF6, LACTB, LAP3, LGALS17A, LGALS3BP, LGMN,
LIPH, LRP10, MAFF, MCL1, MED15, MIDEAS, MITD1, MLKL, MOV10, MR1, MTMR9LP, MVP, NAMPT, NCOA7, NEDD9, NLRC5, NMI, NNMT, NT5C3A, NUB1, NUCB1, NUDCD1, OAS2, OAS3, ODF2L,
OGFR, OLR1, OPTN, OSMR, PARD3, PARP10, PARP12, PARP14, PARP3, PARP9, PLAAT4, PLEKHA4, PLPP3, PLSCR1, PMAIP1, PML, PPP1R18, PRRG1, PSMA4, PSMB10, PSMB9, PSME1, PSME2, RAB27A, RAB9A,
RALA, RASGRP3, RBMS2, RIGI, RIPK2, RND3, RNF114, RNF115, RNF144B, RNF19B, RTP4, RUNX1, SAMD4A, SAMHD1, SBNO2, SEC16B, SECTM1, SERPINB1, SERPING1, SERTAD4, SHFL, SIAE, SLC15A3, SLC1A3, SLC25A28,
SLFN5, SOCS3, SOD2, SP100, SP110, SP140L, SQOR, STAT1, STAT2, STAT3, STAT5A, STING1, STX4, TAP1, TAP2, TAPBP, TAPBPL, TCIM, TDRD7, TEAD4, TENT5C, TMEM52B, TMPRSS3, TMUB2, TNFAIP1,
TNFAIP3, TNFRSF14, TNFSF10, TNS1, TRAFD1, TRANK1, TRIM21, TRIM26, TRIM38, TRIM69, TRIOBP, TYMP, UBA7, UBE2L6, UBXN4, UNC13A, USF1, USP18, USP42, VPS13C, WARS1, WASHC4, XAF1, XRN1, ZNF532

Down-regulated or lower (250):
ABCA2, ABCD3, ABCG2, ABLIM1, ACO2, ACTL6A, ACTR3B, ADGRA3, ADSL, AGO2, AHCY, AHDC1, AIF1L, AK1, ALDH18A1, ALDH1B1, ALDH5A1, AMPD2, ANAPC5, AP1S3, ARB2A, ASB1, ATG9A, ATP5MC3, ATP5PB,
B4GAT1, BCKDHB, BIRC5, BLMH, BUB1, BUB1B, BUD23, C11orf86, C1D, C4BPB, CARD10, CBX5, CBX8, CCNB1, CCT2, CCT6A, CELSR2, CERK, CHD4, CIAO2A, CKB, CMTM4, CNOT7, CPNE3, CREB3L2,
CRTAP, CS, CSDE1, CUL1, CXCR4, CXXC5, CYCS, DAG1, DCAF6, DDB1, DNAAF5, DNAJC5, DNAJC8, EFTUD2, EIF3K, EIF4B, EIF4G2, ELAVL1, ELF3, EMC6, ERMP1, ERVMER34-1, ESYT1, FAM168B, FAM81A,
FARP1, FASTKD1, FECH, FHL1, FNBP1, FOXRED2, GALNT11, GAN, GDE1, GDF11, GEMIN5, GGA2, GPSM2, GTF2I, GTF2IP4, HBS1L, HDAC5, HDLBP, HECTD3, HMOX1, HNRNPR, HPDL, HSPA12A, HSPB7, HSPG2,
HTATSF1, IARS2, IMPDH1, IPO4, IPO5, IVD, JPT2, KCNIP3, KDM1A, KIAA1549, KLHDC3, KLHL13, LMO1, LRP3, MDH1, MKI67, MMP15, MORF4L1, MRI1, MRPL3, MRS2, MSI2, MTCH2, MTMR12, MTMR2,
NCAPD2, NCAPG2, NCAPH, NDUFC2, NDUFS3, NEU1, NEU3, NLE1, NOG, NOP14, NR4A1, NSF, NT5DC2, NUDT16L1, NUDT9, NUP188, NUP98, NUS1, OAT, OLFML2A, OPA1, PABIR2, PAICS, PCYOX1, PDE3B,
PDE4A, PDHA1, PDLIM2, PDXDC1, PEG10, PER1, PFAS, PFKM, PGAM5, PIM2, PLK1, PLPPR2, POP1, PPA2, PPP1CC, PPP1R3C, PPP2R5D, PRADC1, PRC1, PRKCA, PRPF8, PRPS1, PRR11, PRRC1, PTGES2,
PTPN11, RAB40B, RAB4A, RARS2, RCN2, RITA1, RNPEP, RPA1, RPL5, RPL7L1, RRM1, RRP1B, SAMM50, SEC13, SERBP1, SESTD1, SFXN1, SFXN4, SHQ1, SIGMAR1, SLC25A13, SLC25A29, SLC25A32, SLC25A6, SLC36A4,
SLC4A2, SLC9D1, SMARCC1, SNRNP200, SPAG5, SPCS1, SPRING1, SPTBN2, ST13, ST6GALNAC4, STAM, STARD8, STRAP, SUMF1, SYNGR2, SYT12, TBC1D14, TBCD, TCTN3, TENT5A, TMED2, TMED3, TNFRSF10D, TOMM20, TOMM34,
TPCN1, TTC3, TTLL5, TTYH3, TUBGCP4, TWF2, TYRO3, UAP1L1, UBE4B, UBFD1, UBL3, UNC119B, UNC13B, UQCRC2, URI1, USP13, VCL, VKORC1L1, VPS18, VPS37B, WDR77, WNT7B, WSB2, XRCC5, XRCC6

Gene set: Clustered Ifnγ Cohesin-Controlled Rna-Seq Scc1-Aid GSE150197 2
Study: GSE150197
